Organism: Mus musculus
Source: Enrichr library HDSigDB Mouse 2021
Set type: gene signatures collected for Huntington's disease research
Resource: https://www.hdinhd.org/

Genes (173):
Abca5, Abhd15, Abi1, Adamtsl1, Adcy9, Adra1a, Aff1, Alkbh8, Ambra1, Ammecr1l, Ank3, Appbp2, Aqr, Armh3, Ate1, Atp7b, Atxn3, Bbx, Ccdc126, Ccdc15, Cdk5rap2, Cep120, Cfap97, Chm, Ckap5,
Clasp2, Clint1, Cog5, Coro7, Cpne3, Csnk1a1, Ctnnd1, Cul9, Cyfip1, Dctn1, Ddi2, Dennd2d, Dhdh, Diaph1, Dlg5, Dnajc14, Dnajc16, Dock1, Dock4, Dock8, Dop1a, Dpy19l4, Eml6, Enox2, Enpp5,
Epg5, Epm2a, Erlin2, Exoc4, Exph5, Fads6, Fam219a, Fbh1, Fktn, Fmr1, Fn1, Fuca2, Galnt10, Gen1, Golgb1, Gpam, Gprasp3, Gtf3c3, Helz, Hhat, Hhipl1, Hivep1, Intu, Ipo9, Jade2,
Jmjd1c, Katnip, Kctd20, Kif13b, Kif3b, Klhl5, Limd1, Lpp, Lrba, Lrp1, Ltn1, Marchf6, Masp1, Mast4, Mbtps2, Mdc1, Med1, Mettl4, Mfap3, Mgam, Mgat5, Mid2, Morc4, Mpdz, Mtmr9,
Mynn, Myo1d, Niban2, Nkiras2, Osbp2, Pcdhga12, Pced1b, Pcif1, Pigg, Pigr, Poldip3, Polr3b, Ppp6r2, Prkca, Prpf8, Pskh1, Ptk2b, Ptpra, Rab11fip5, Rab3gap2, Rasa3, Rbl2, Rcbtb2, Rfc1, Rnf141,
Rnf4, Rp2, Rptor, Sbf2, Sepsecs, Setbp1, Sft2d2, Siae, Sike1, Slc10a5, Slc2a13, Slc4a4, Slc6a19, Smcr8, Snrnp200, Sntb1, Snx14, Snx29, Spg11, Stk4, Syt1, Tbc1d22a, Tbc1d5, Tbck, Tecpr1,
Tex261, Thada, Tle3, Tln2, Tmem123, Tmem63a, Tmem94, Tom1l2, Trim23, Trim44, Trip12, Ttc39b, Ube3b, Uevld, Usp8, Virma, Vps39, Vps4b, Vps8, Washc5, Wipf3, Wrn, Zdhhc9

Gene set: Liver RNA M34 Module (Darkmagenta) PMID26900923
Study: PMID:26900923
